K562 S-RUXOLITINIB 10NM 24H
Homo sapiens, Enrichr library Sciplex Drug Perturbation Signatures 2025

Set type: genes differentially expressed after treatment with a drug or compound
Resource: https://jaspar.elixir.no/

Up-regulated or higher (500):
SMC6 RBM15 TNRC18 WNT5B KAT6A WDHD1 BNIP3L CFDP1 BSDC1 UEVLD KDM4B GAPVD1 HSPD1 NVL CTDSPL2 XPO1 ZNF397 FBXL13 HIPK1 SLC39A14 HSPA9 VPS39 KLHL24 PTMA HSPA4
P4HA1 TMEM135 ERBIN VAC14 PHYKPL EIF4B NBAS RAB1A ABCC4 SLC7A11 RNF24 S100PBP RAPGEF1 CD58 PPM1F DYRK1A RSRC2 ASH1L MRRF LARP1B GPATCH8 ANXA11 GPD2 SPTBN1 UBAP2
POLR2D PCYT1A MMADHC GNAQ ANK1 ANO6 KIF13A NCKAP1 ATP11B GART MYO18B H4C8 JARID2 THRAP3 TET1 NSD3 CLCN5 RNF168 TTC38 CLEC16A WASF2 NFIA SEPTIN6 TCEA1 PIGU
NDUFAF2 ATRX GDF15 WEE1 CTTN ANK3 LMAN1 CNOT4 STAT3 SND1 NCOA2 PCMTD1 SLC20A1 DENND4A EZH2 RAPGEF2 SLCO2B1 ACSBG1 CALU BCAT1 CCNY MSI2 PIP4P2 CUL4A EEF2K
MGAT5 VPS8 SLC5A3 GNPDA1 SLC25A21 IST1 FRRS1 SLC67A2 HLTF CMIP U2SURP NSD2 PHF3 NCOA4 SCMH1 CTNNA1 WTAP TMEM41B HYOU1 PHF20 RABEP2 OR8A1 PITPNB PTPRJ AAK1
FBXO42 NAA25 IRAK2 SRRM2 PPM1H FCHO1 LOC112694756 ENSA UPF2 UBTF MAP3K2 TUBGCP3 KDM5B STAT5B HERC1 SSBP2 SLIRP DSCAM CHTOP STK24 POFUT4 MON2 LGR4 ADAM10 FNDC3B
ACER3 PGK1 WDR62 SEC24A GRB2 MTHFD1L PPP6R3 NEB GAS2 PDE3B VPS41 ACVR2B SELENOI HBA2 FAU DSTYK AK4 DHRS3 RABGAP1L ATG7 TUBA1B ITGB1 PDE8A ACSM3 PRPF40A
CDK19 ROBO2 ELL SLC2A1 DOCK8 UBAP1 XPR1 AKR1A1 NQO2 IFRD1 ST8SIA6 RRM1 RAB5A KIF5B BAZ1B MAP3K20 USP34 CPPED1 MFGE8 CTSD SDHA NUMA1 TMED10 GOLGA8A BUB1
TMEM120B RPN1 EEIG1 ITSN2 CORO1C ATP1A4 EXPH5 RHAG PRKCB ADNP SRSF7 ACLY CDC27 TMEM165 NOTCH1 CLIC1 KPNA1 THRB GLIS3 SNRNP40 CA1 COG5 MXI1 UBE4B CATSPER2
TEAD1 RC3H2 GATA1 MAPRE2 HMBOX1 STAU1 MCPH1 PICALM TLN1 PTAR1 CHST11 PFKFB4 IMMP2L ITCH ZNF346 RC3H1 NUP153 ZNF638 KNL1 ASCC3 LUC7L3 PDSS2 DHX36 CMC4 RPS14
PEAK1 SMURF1 SNX13 MEIOB SLC2A13 SLC4A1 NR6A1 LATS1 NKTR PPP1R12B MTMR1 NFATC2 ZC3H13 PKN1 FNBP1 OSBPL9 TESK2 RCOR1 CEP89 LRPPRC APLF PRKCQ ELAPOR2 GLYR1 HSPA5
PPFIA1 ANKRD11 EIF4G3 CNOT10 TFRC ATP6V0D1 TMEM164 NCOA3 HIVEP2 TUSC3 CAMTA1 GCN1 BRIP1 CDC73 CAMSAP2 CEP170 BPTF ADGRB3 CHPT1 AFG2A XRCC4 ZNF292 NEK7 H1-2 EZR
SPATS2 COPA MAN1A2 ABCC1 HECTD1 YARS1 PITX1 SETD5 CNTN5 MRPL40 RFWD3 DLG1 LRCH3 SMG1 TNPO3 PARP4 PDIA5 RLF ARHGEF12 SEMA3A PRKCSH TP53BP1 NIBAN1 SNX1 HBG1
RNF38 WDR82 PPP1R13L MICU1 TBL1XR1 MTA1 CPEB4 ARIH1 LYN BCL2L13 ZNF587 VAPB PCM1 PUM1 FGFR1OP2 CCDC18 FBXO11 GMDS CNTNAP2 MFSD2B SLC27A2 RNASE3 SCFD1 PIGB AP2B1
SMARCC2 ATF7IP DNAAF3 PUS7L RTN4 TNIK FUBP1 KCNK1 ATM ANO10 SLC23A1 BMP2K H2BC15 AIG1 AHCYL2 PRDM2 RAB27A AFF1 ABL2 PUM3 MBNL1 CARS1 SACK1A KMT2C FAM193B
CPED1 HSP90B1 UBE2R2 SORBS1 ZCCHC7 WDR59 TOP1 MARCHF3 SYNGAP1 KDM5C RNF138 SLC39A11 ZNF83 LAPTM4B PSMD5 CCT3 UBA2 SSH2 ZFP91 ASXL2 TNPO1 PRAME ESCO1 IPO5 ABCC5
TASOR2 ADAM17 DNAJC11 PHF21A DNAH8 IDH2 ZER1 SEMA4B JMY DAZAP2 STX5 OXSR1 ZMIZ1 FOXP1 SCN9A KCTD13 ST3GAL2 CREB1 LRBA TXNRD1 ZBTB20 FEM1B PCMT1 HCFC1 KMT2E
ACAP2 ARG2 TNRC6C LARS1 ACSL4 PDE11A MAN1A1 ARHGEF2 SETDB1 LARS2 HM13 SSX2IP ERGIC2 MMAB WRN TUBB6 SFXN1 TYRO3 TENM1 GTF2IRD1 GATAD2A MYO18A FYN MTHFD2 GLG1
ZBTB35 MAP2K5 ATP2C1 APBB2 MAP1B EDARADD VTI1A CYBRD1 POM121C NUP210 RPL18 TBC1D5 SLC12A2 TRANK1 USP33 RPS7 SEL1L3 MBNL2 RPS6KC1 SLC6A8 YEATS2 DKC1 NUDT3 PCSK6 CNIH3
KRT8 TMX1 MED13L LONP2 CLPX EPB41 BCR FBXL20 PIK3CA STK38 TRNAU1AP TMEM267 ST3GAL1 RAB11FIP1 LIMS1 TMCO1 TBC1D31 PPP2R5C TENT2 RBM26 ATF7IP2 ARID3B GYS1 POLE PTGS1

Down-regulated or lower (498):
AAGAB, AATF, ABHD2, ABHD3, ACBD3, ACBD6, ACTN4, ADAMTS3, ADAMTSL4, ADGRE2, ADGRV1, ADPGK, AGAP1, AGO1, AHDC1, AKAP8, AMBRA1, ANAPC16, ANKRD12, ANKRD17, ANP32A, ANTXR2, ARHGAP11B, ARHGAP21, ARID2,
ASPM, ATG5, ATIC, ATP11A, ATP5F1B, ATP6V0A2, ATP6V1A, ATP9B, ATXN10, B3GALNT2, BACH2, BCAP29, BCL2L1, BIN3, BRAF, BTNL9, BUD23, C2CD2, CABIN1, CALN1, CAMSAP1, CAPN2, CAPRIN1, CBFA2T2, CBFA2T3,
CCAR1, CCDC91, CCM2, CCT4, CDC14A, CDC42SE2, CDK12, CDKAL1, CELF2, CENPF, CEP128, CEP290, CEP85L, CERS6, CFH, CHCHD3, CHD4, CHD9, CHORDC1, CKAP5, CLASP1, CLASP2, CMPK1, CNKSR3, CNOT1,
COASY, COPG1, COX7A2, CRKL, CRLF3, CSTPP1, CTBP2, CTPS1, CTSH, DDI2, DDOST, DDX50, DDX56, DENND1B, DFFA, DGLUCY, DHCR24, DHCR7, DHX9, DIAPH1, DIP2B, DLGAP3, DLK1, DMD, DMXL1,
DNM1L, DOCK11, DOCK7, DST, DTNBP1, E2F3, ECHDC1, EFR3A, EFTUD2, EIF1, EIF2B3, EIF3H, EIF3I, EIF4G1, ELOF1, ELOVL5, ELOVL6, EMP3, ENOSF1, ENOX2, EPRS1, EPS15, ERI3, ETF1, EXOC4,
EYA3, FAF1, FAM133B, FAM135A, FANCA, FARSA, FBXO28, FGF13, FLNA, FLOT1, FLVCR1, FN1, FNBP4, FOXK2, GAB3, GALNT1, GALNT11, GAN, GAPDH, GCC2, GDI2, GDNF, GEMIN5, GLMN, GNAS,
GOLGA2, GPBP1L1, GPC5, GPHRA, GSK3B, GSTCD, GSTP1, GTF2A2, GTF2F2, GTF2H3, GULP1, HAUS6, HEATR1, HECTD4, HIP1, HIVEP1, HLCS, HMGB1, HNRNPA3, HNRNPU, HOMER1, HOOK3, HP1BP3, HS2ST1, HSP90AA1,
IFT56, IGF2BP1, ILF3, IMMP1L, IMMT, INPP5B, INTS12, IPO7, ITFG1, ITFG2, ITGB5, JMJD1C, KANSL1, KCNQ5, KCTD11, KHDC4, KHDRBS1, KHSRP, KIF14, KIF18B, KIF21A, KIF2C, KLHDC10, KLHL22, KNTC1,
KPNA6, LBR, LCOR, LDAH, LDLR, LIAS, LIN52, LIN9, LMAN2L, LMTK2, LRP12, LRRC8B, LTBP1, LUZP1, MAML2, MAP2K2, MAP4, MAPK1, MAST2, MBTPS1, MCAM, MCU, MCUR1, MECR, MED27,
MEF2C, METTL8, MFN2, MIA2, MICAL2, MITF, MKNK2, MMS22L, MRPL13, MTA3, MTFR1, MTG2, MTHFR, MTMR3, MTPN, MUSK, MYADM, MYB, MYL6, MYLIP, MYO1D, MYO9A, MYO9B, MZT2A, NACA,
NAP1L1, NAPEPLD, NAPG, NDUFAF6, NEDD4, NEK1, NFATC2IP, NFATC3, NFYC, NIPBL, NLN, NMRAL1, NMU, NOP58, NPLOC4, NPM1, NRDC, NRIP1, NSMCE2, NT5DC3, NUP155, NUP214, OGDH, OSBPL8, PABPC1,
PARD3B, PBRM1, PCDH9, PCTP, PDCD11, PDIA3, PDLIM5, PDPR, PDXDC1, PEX26, PFN1, PHB1, PIK3CB, PIKFYVE, PIP5K1A, PIP5K1B, PITPNM2, PKP4, PMEPA1, POLA1, POLE2, POLK, POLR1A, POLR1B, POLR2B,
POM121, POTEF, PPA1, PPA2, PPARGC1B, PPM1E, PPP1R12A, PRIM2, PRKACB, PRKCA, PRKDC, PRKRIP1, PRPF8, PRRC2C, PSMA1, PSMB2, PSMB7, PSME4, PTBP1, PTBP3, PTEN, PTGER3, PTPRA, PTTG1IP, PUDP,
PUS7, QKI, QRSL1, R3HDM2, RAB10, RAB2A, RAB3GAP1, RAB7A, RAD51B, RALGAPB, RANBP10, RANBP9, RANGAP1, RASSF3, RBBP4, RBBP5, RBM17, RBM33, RDX, RELN, RERE, RFX2, RFX7, RHEB, RHOBTB3,
RHOH, RILPL1, RNF4, RORA, RPL14, RPL15, RPL19, RPL22, RPL28, RPL30, RPLP1, RPS16, RPS18, RPS19, RPS29, RPS3, RPS5, RPS6, RPS8, RPS9, RREB1, RSL24D1, RSRC1, RTN3, RUNX1,
SAFB2, SAMD4A, SAMD4B, SAMSN1, SBF2, SBNO1, SBNO2, SCAI, SCAND3, SCD, SCFD2, SDF4, SEH1L, SERBP1, SERINC5, SF3B3, SFPQ, SH2B3, SIK2, SIK3, SIPA1L1, SLC1A5, SLC25A13, SLC25A25, SLC25A33,
SLC35E2B, SLC4A2, SLC9A1, SLF2, SMARCA4, SMARCC1, SMYD3, SNU13, SNX29, SORT1, SPPL3, SREBF2, SRPK1, SRSF10, SRSF4, ST6GAL1, STIL, STIM2, STK4, STXBP5, SUCLG2, SUSD6, SZRD1, TAF12, TAF13,
TAF15, TAF1D, TAF3, TAOK3, TBC1D23, TCF12, TCP1, TFCP2, TGOLN2, THADA, TIMM17A, TM7SF3, TMBIM6, TMCC1, TMEM131, TMEM181, TMEM209, TNFAIP8, TNPO2, TPR, TRAPPC12, TRIR, TRPM7, TRRAP, TTC17,
TTC7B, TUBB, TYW1, UBA52, UBB, UBE2K, UBE2L3, UBE3C, UBP1, UBR4, UBXN2A, UGGT1, UNC13B, UNK, UPF3A, USP15, USP48, USP9X, UTP4, UTRN, VCL, VIM, VOPP1, VPS13B, VPS45,
VTA1, VWA8, WARS1, WDPCP, WDR36, WDR45, WWOX, YES1, YME1L1, YWHAG, ZC3H7B, ZDHHC14, ZDHHC9, ZFAND3, ZFR, ZFYVE9, ZHX3, ZMYM4, ZMYND8, ZNF24, ZNF407, ZNF611, ZRANB2
